# GSE161295_2_v_3_cdk8_mouse

Organism: Mus musculus (genes given as human orthologs)
Source: Harmonizome dataset RummaGEO Gene Perturbation Signatures
Set type: gene perturbation
Association: gene-gene perturbation associations by differential expression of genes across RNA-seq samples from NCBI GEO
Measurement: gene expression by RNA-seq

shrna cdk8.1830 dmso replicate cell line e0771 knockdown cdk8 agent âx80x93 triple negative breast cancer vs non targeting shrna renilla senexin b replicate cell line e0771 knockdown agent âx80x93 triple negative breast cancer (RummaGEO, )

Increased expression (562):
ABCG2, ABR, ACSL6, ACTA2, ACTR3, ADAM15, ADAM8, ADAM9, ADAMTS7, ADAMTS8, ADGRG3, ADH5, ADH7, ADM, AFAP1L1, AFP, AGAP2, AIF1L, AKR1A1, AKTIP, AMFR, ANGPTL2, ANKH, ANKRD33B, ANKRD44,
ANTXR2, ANXA6, AP3S1, APCDD1, APLP2, APOBR, APOLD1, APPL2, APRT, ARAP3, ARFGAP3, ARHGAP17, ARHGAP24, ARHGAP42, ARHGDIB, ARHGEF3, ARHGEF40, ARHGEF6, ARHGEF7, ARID5A, ARL11, ARRDC3, ASAH1, ASF1B, ASS1,
ATE1, ATP11A, ATP13A4, ATP1A3, ATP6V0D1, ATP8B4, B2M, B3GNT4, BCL10, BCL6, BDNF, BIN2, C15orf62, C18orf54, C2CD2L, CACNA2D1, CALCRL, CALR, CALU, CAMK2D, CAMKK2, CAP1, CAPG, CAPNS1, CAV1,
CCDC40, CCL2, CCNY, CCSAP, CD28, CD82, CDC16, CDC25B, CDH17, CDK14, CDK2AP2, CDK8, CDKN2D, CDYL2, CENPB, CERS2, CFAP57, CH25H, CHCHD7, CHD5, CHIC1, CHMP1B, CHPF2, CHST12, CITED2,
CLEC1A, CLEC9A, CLN5, CNEP1R1, CNN2, CNN3, CNRIP1, COLGALT1, COPE, COPRS, COTL1, COXFA4L3, CPE, CPEB1, CPNE4, CPQ, CRACDL, CREB5, CREBRF, CREM, CSF1, CSGALNACT1, CSGALNACT2, CSTPP1, CTSB,
CTSL, CTXND1, CUL4A, CX3CL1, CYP39A1, CYP4V2, CYRIA, CYTH4, DAB2, DAP, DCPS, DCTN6, DDHD2, DDOST, DDX28, DEGS1, DHRS9, DHX40, DLG3, DLL1, DNAJC10, DOCK10, DOCK8, DSTN, DUSP10,
DUSP4, DUSP6, ECE1, EDC4, EEIG2, EGFR, EI24, EIF4EBP1, ELMO1, EMP1, EPB41L4A, EPDR1, EPS8, EREG, ERO1B, ESYT1, ETHE1, ETS1, EVI2A, EVI5L, EXOC3L2, EXTL2, EYA1, F2RL3, FABP4,
FAM107B, FAM110C, FAM114A1, FAM149A, FAM167B, FAM234B, FBXL2, FGFR1, FHOD3, FILIP1L, FKBP14, FLRT2, FLRT3, FMR1, FOXRED1, FRAS1, FRG1, FXYD5, FYN, FYRD1, GALK2, GALM, GALNS, GALNT1, GALNT2,
GALNT3, GARS1, GCH1, GCNT2, GFOD1, GGT7, GLCE, GMNN, GNAO1, GOLGA7, GOLT1B, GPNMB, GPR137B, GPR149, GPT2, GRAMD1B, GRAMD2B, GRID1, GYPC, HCLS1, HEBP2, HERPUD1, HGSNAT, HHAT, HHLA1,
HINFP, HM13, HMCN2, HMGA2, HSD17B11, HSD17B4, HSDL1, HTR2A, HYLS1, IER3, IFT56, IKZF2, IL18RAP, IL1R1, IL2RG, IL33R, IL4R, IMPACT, INO80C, INPP5D, ITFG1, ITGB2, ITGB7, ITM2B, ITPRID2,
KCTD17, KIF1C, KLF8, KSR2, LACC1, LAMP1, LAMP2, LARGE1, LAYN, LBH, LCP1, LEPROT, LGI2, LHFPL1, LIMA1, LIPA, LMAN1, LMO4, LPIN3, LRCH4, LRP12, LTBP1, LYSMD3, LZTFL1, MALT1,
MAN1A1, MANF, MAP2K6, MAPK4, MAPKAPK2, MARCHF11, MARVELD2, MBTPS1, MCAM, MEGF9, METAP1, MFSD1, MICU1, MINDY1, MLKL, MMP13, MOSPD1, MOSPD3, MPZL1, MROH1, MTCH1, MTMR14, MYCBP2, MYLK, MYO6,
NADK2, NAPG, NARS1, NCEH1, NDFIP1, NDRG1, NDRG4, NECAP2, NEDD4L, NEDD9, NEK7, NFKB1, NFRKB, NHERF1, NLRC5, NNMT, NOD2, NOX3, NPC1, NPTX1, NQO2, NR3C1, NRG2, NUCB1, NUCB2,
NXN, OAF, OC90, ODC1, OGDHL, OLFML2B, ORMDL3, OTUD1, OXR1, P3H3, P4HB, PAFAH1B2, PAG1, PAIP2B, PAK1IP1, PALLD, PANX1, PAPSS1, PAX5, PCK2, PDE4B, PDLIM2, PDLIM5, PDP1, PDPN,
PEAR1, PFN1, PGPEP1, PHAF1, PHF10, PHF19, PHF6, PHLPP1, PIAS3, PIGK, PIK3C3, PIP5K1C, PISD, PITPNA, PITPNC1, PLA1A, PLA2G4A, PLA2G7, PLAG1, PLAT, PLD3, PLEKHA2, PLEKHH1, PLK2, PLOD1,
PLPPR2, PLSCR4, PMAIP1, PON2, POU2AF1, POU6F1, PPM1K, PPP2R5A, PPP3CA, PREX1, PRICKLE2, PRKACB, PRKAR1A, PRKCSH, PRNP, PROS1, PRR19, PRXL2A, PSAP, PSD4, PSMB8, PSMB9, PSMD8, PTGES, PTGS1,
PTK2B, PTPN20, PUS3, PXDC1, QSOX1, RAB18, RAB4A, RAB8A, RAP2A, RAP2C, RASA3, RBBP8, RBMS3, RBMX2, REEP5, RELCH, RENBP, RGL1, RHOJ, RIOK3, RIPK3, RNASEL, RND3, RNF14, RNF144B,
RNF170, RPL18A, RPUSD4, RRAS, RSU1, S100A8, SACM1L, SARAF, SARDH, SDC2, SDCBP, SEC14L2, SEC24D, SEMA5A, SEMA6D, SERINC1, SERPINF1, SERPINH1, SGK1, SGMS2, SGPL1, SGSM3, SH2D3C, SH3BGRL, SH3BGRL2,
SH3BGRL3, SHC1, SHLD2, SIL1, SIRAL1, SIRT2, SLA, SLAMF9, SLC14A2, SLC1A5, SLC30A4, SLC35B4, SLC35F5, SLC37A2, SLC38A10, SLC39A6, SLC41A2, SLC44A2, SLC9A2, SLC9A6, SLC9D1, SLIT3, SLTM, SMIM3, SMIM43,
SMTN, SNX2, SNX20, SNX24, SNX30, SNX9, SOD3, SPEG, SPP1, SPRY2, SRF, SRGAP1, SRP19, SRPRA, SRPX2, SSBP4, ST3GAL1, ST3GAL4, STC1, STK10, STRC, STT3A, STX2, SUN2, SWAP70,
TAP1, TARS1, TBC1D2, TBCEL, TCF12, TCF25, TEAD4, TECPR1, TEX11, TGFBR1, TGFBR2, TGM2, TIRAP, TLR3, TLR4, TM4SF1, TM6SF1, TMEM106B, TMEM123, TMEM144, TMEM204, TMEM229B, TMEM71, TMOD3, TMSB4X,
TMX3, TNFAIP2, TPGS2, TPM4, TRAF1, TRAM1, TRH, TRIM66, TRPV2, TSC22D3, TSHZ1, TTC39C, TUBB6, TWF2, TWIST2, UBE2D2, UPP1, VAV1, VGF, VILL, VPS11, VPS39, WDR1, WIPI1, XBP1,
YIPF5, YPEL5, ZBTB44, ZDHHC18, ZDHHC23, ZDHHC7, ZNF202, ZNF25, ZNF319, ZNRF1, ZPR1, ZYX

Study: GSE161295
Link: https://rummageo.com/term-search?q=GSE161295
